# Aprepitant_COLO 205

Organism: Homo sapiens
Source: Harmonizome dataset Tahoe Therapeutics Tahoe 100M Perturbation Atlas
Set type: drug perturbation
Association: gene-drug perturbation associations by differential expression of gene following drug perturbation
Measurement: gene expression by RNA-seq

Aprepitant perturbation in COLO 205 cell line (Tahoe Therapeutics)

Increased expression (100):
SCD, FNIP1, GNPDA1, ZMYND8, USP54, FNDC3B, P4HA1, SMAD3, ZKSCAN1, EGLN3, PGK1, MSI2, PHLDA1, TMPRSS4, FOXO3, SREBF2, TSC22D1, DSCAM, MYH9, MGAT5, KIF16B, TJP2, CPEB4, STS, NDRG1,
SCARB1, ATP1B1, GRK3, MACC1, YME1L1, ERBIN, PRKCA, DNMBP, ERO1A, SPATS2L, SPRED2, PTEN, DSCAML1, ATP2C2, GOLGA2, EREG, PTBP3, GSK3B, GBE1, ADAM10, ABTB2, TM4SF1, ANKRD17, UTY, ARHGAP26,
CANX, ARRDC3, SAMD4A, FDPS, PLOD2, MLPH, EPB41, PHC3, LURAP1L, ARHGAP12, CMPK1, H1-0, RBPJ, RAD23B, RNF149, EXT1, RLIM, OSBPL9, TXNIP, MINDY2, AREG, ZC3H13, RAB6A, SHB, GAREM1,
WDR26, MAP3K20, NMU, ZNF160, TM9SF3, FLNB, PADI1, DHRS3, CKLF, VEGFA, ACBD3, DDX1, GRIN2B, ZFP36L1, EMC2, RREB1, CLIP2, STYXL2, DUSP10, SDC4, COPA, ACSS2, HSD17B12, GSDMB, PDXDC1

Decreased expression (100):
B2M, HSP90B1, STAT1, RUNX1, LMO7, EPSTI1, GAPDH, PTMA, IRF1, RPS6, LCN2, DNAJC3, C6orf132, HSPA5, RABGAP1L, MX1, EZR, RRBP1, ERC2, GCLC, TRERF1, SP100, HSP90AA1, ZSWIM6, ACTG1,
ZC3HAV1, PARP14, MPHOSPH8, RIGI, MAP7, ABHD2, IFI6, PKM, DSTN, MX2, RBM39, PIBF1, BCLAF1, ANXA2, FOS, HLA-B, IFI27, RPL35A, EPHB2, RPLP1, RPL23, LUC7L3, PLSCR1, FOSB, P4HB,
DYRK1A, EFNB2, BPTF, CCNL1, MEIS2, RPS8, TTC3, UBR2, RPL37A, MBNL2, KTN1, RPS29, ASPM, PERP, PLCB1, IMMP2L, GPRC5A, MCL1, LRCH1, RAB2A, S100A6, MORF4L2, PDIA3, POTEF, EGR1,
ANXA1, RPL26, XAF1, TPT1, LOC102724023, NCOR1, ARIH1, LAP3, EIF1, RPL12, MAP3K5, FUS, CENPF, RPS17, RASGEF1B, OAS1, WWOX, NPM1, RBM25, PER2, SPIDR, MUC13, VPS13C, SNTB1, LMNA
